Organism: Mus musculus
Source: Enrichr library Gene Perturbations from GEO
Set type: genes differentially expressed after knockdown, knockout, mutation or overexpression of the named gene
Resource: http://www.ncbi.nlm.nih.gov/geo/

Up-regulated or higher (323):
2500002B13Rik, 2700079J08Rik, 4921524J17Rik, 4930406D14Rik, 4933427D06Rik, 9830004L10Rik, A430005L14Rik, Abhd16a, Acot10, Acot13, Acot9, Ada, Ahcy, Ak2, Aldh1a2, Aldoa, Angel2, Ankrd13a, Arf3, Arfip1, Arg2, Arhgap11a, Arl6ip1, Armc10, Astl,
Atp5mc3, Atp5pd, Atp6v1c1, Atp6v1g1, Aurkc, Avpi1, Bdh1, Blcap, Bmp15, Bnip3, Brix1, C87414, Calm1, Calm2, Ccdc47, Ccdc69, Ccnb1ip1, Ccno, Cd177, Cd7, Cd72, Cdc42ep3, Cdc50b, Cdc6, Cdca5,
Cdh1, Cdkn1b, Cdr2, Cenpt, Chchd6, Chst7, Chsy1, Cimip1, Cks1b, Cldn9, Clic4, Cnbp, Cnot7, Cnppd1, Cnst, Cpa1, Cphx1, Crabp2, Creld2, Cs, Csrnp2, Cstb, Ctnna1, Ctnnal1, Cul5,
Cxcr3, Cyb561a3, Dad1, Dazl, Dbt, Ddit4, Degs1l, Depdc7, Dnaja1, Dnajb6, Dnajc9, Dnase2a, Dppa2, Dppa5a, Dpy30, Dpysl3, Dusp1, Dusp14, Dynlt3, Dynlt5, E2f2, Echdc3, Eef1a1, Eef1b2, Eef2k,
Ehf, Eif1, Eif1b, Elf3, Elof1, Elovl1, Elovl5, Emg1, Esco1, Fabp5, Fam117a, Fam151a, Fbxw21, Fbxw28, Flcn, Fnbp1l, Galnt6, Gas2l3, Gjb2, Gli2, Gm10268, Gm13363, Gm1965, GM3601, Gm8203,
Gm9564, Gm9790, Golph3, Gpd1l, Gpd2, Gpi1, Gprc5a, Grina, Grn, Gsdmc, Gsdmc2, Gsdmc4, Gstm5, Gtf2b, Gyg1, Hint1, Hmgcs1, Hmgn5, Hnrnpk, Hsdl1, Htra1, Ice1, Idh3g, Ifrd1, Ighg1,
Insig1, Insm1, Iqschfp, Jag1, Kbtbd8, Kctd3, Kdm2b, Kit, Klf17, Kpna2, Kpna7, Krt79, Lamb1, Laptm4b, Lbr, Lgals3, Lgmn, Lmo7, LOC243676, Lratd2, Lrrc40, Lrwd1, Lsm14b, Lurap1l, Ly6a,
Map1lc3a, Map1lc3b, MARC2, Mat2b, Med20, Mesp2, Mff, Mindy1, Mkrn2os, Mos, Mphosph6, Mpzl1, Mreg, Mrps31, Msantd4, Mt4, Myh2, Nae1, Ndrg4, Ndufa2, Ndufa8, Nfyc, Nhej1, Noct, Npc2,
Nrbf2, Nsmce3, Nup188, Nup88, Odc1, Omt2a, Omt2b, Oog3, Osbpl11, Osbpl2, Otud1, Pcna, Pdcl3, Pdhx, Phb2, Phlda2, Pla2g4f, Pld2, Pltp, Pnma5, Pnp, Pnp2, Polr1h, Polr2d, Polr3a,
Ppa1, Pptc7, Prdm2, Proc, Prom1, Prr13, Prxl2a, Psenen, Psmb3, Psmb4, Psmb7, Ptges3, Ptpre, Pttg1, Rab11a, Raet1a, Rapgef2, Rassf5, Rchy1, Rell1, Rgs2, Rhobtb3, Rnf181, Rnf6, Rpl10,
Rpl13a, Rpl34, Rpl39, Rpl7a, Rplp0, Rps16-ps2, Rps20, Rps28, Rps29, Rps4x, Rragc, Sap30, Sar1b, Saraf, Sbk1, Scpep1, Serpine2, Setd4, Shcbp1, Sipa1l2, Siral2, Slbp, Slc15a4, Slc45a3, Slco4a1,
Smagp, Smco4, Smim14, Socs7, Sod1, Spry4, Sptssa, Sucla2, Syngr2, Tcl1, Tcl1b4, Tdp2, Tex19.1, Tfap2c, Tkt, Tktl1, Tm2d3, Tmbim1, Tmem14c, Tmem164, Tmem70, Tnfrsf19, Tnk2, Tprg1l, Trim61,
Trp53inp1, Tuba1a, Tvp23b, Txn1, Txndc9, Txnip, U2af1l4, Uba3, Ubap2, Ube2u, Unc50, Upp1, Uqcrb, Usp4, Vkorc1, Vps4a, Ywhaq, Zcchc10, Zfand5, Zfp296, Zfyve21, Zkscan17, Zp1

Down-regulated or lower (277):
Eif3g, Nol10, Cops4, Arhgap20os, Melk, Tgds, Kat14, Baiap2l1, Tiam1, Tuba4a, Usp7, Sem1, Zfp946, Styk1, Mettl9, Bpgm, Snap47, Clk1, Timm8a2, Pofut2, Cct2, Gm10632, Eed, Mfsd2a, Dnajc7,
Tfap2e, Rpl4, Plrg1, Nlrp4b, Rps18-ps6, Cct5, Polr2k, Obox5, Eef1d, Tex26, Tiparp, Smc4, Eif4e3, Zfp616, Matr3, Ifit1bl1, Cntd1, Hspa8, Trim75, Rpl37rt, Tpi1, Evi5, LOC100503301, Rpl36al, Esrp1,
Nup35, Rrm2b, Obox2, Dppa3, Usp39, Ms4a1, Sumo2, Kbtbd7, Tor1a, Oas1h, Cfl1, Sf3b1, Pramel25, Slc39a10, Aven, Pkd2l2, Pdcd2l, Nlrp4a, Rdx, Ctbp2, Aldh9a1, LOC100044627, Tacc3, Sgf29, Kcmf1,
Oas1e, Dcpp2, Eif3f, Krr1, Gm8801, Rab5if, Uqcrc2, Tmsb10, Hmces, Cenpq, Vti1b, Ninj2, Padi6, Ect2, Nkiras1, AA545190, Crbn, Zfp982, Tubb2a, Rps5, Atp5po, Mtmr14, Psmc3, Ppia, Ofd1,
Hsph1, Tubb2b, Cox6a1, Eif2s2, Clcc1, Pabpn1, Psmb6, Map3k6, Mapk1ip1, Acat1, Cdh2, Pak1ip1, Lmo1, H2bc4, Arl1, Rpl21, Ppib, Dazap2, Degs1, Fbxw13, Rpl26, Haus3, Gm13430, Prpsap1, Nlrp5,
Afap1l2, Ssb, Mcub, Srgn, Lhx8, Rpl28, Cpsf4l, Syce2, Btg4, Fcf1, Fbxo5, Nfkbiz, Zfp600, Gkap1, Rpl6, Nlrp9c, Sap18b, Rpl35, Pfdn1, Ooep, Gm839, Thap11, Mrpl9, Oosp2, Rps17,
Iars1, Casp8ap2, Polrmt, Cdca8, Surf4, 3110009E18Rik, Ahsa1, Stx5a, Ubc, Pramel26, Prr14, Nlrp9b, Prkd1, Nlrp14, Cnpy4, Tuba1c, Birc5, Umodl1, Fip1l1, Igf2bp2, Tent5c, Ehbp1, Bnc1, Plat, Rpl23a,
Snx17, Ran, Oog4, Fbxo8, Rps8, Lgalsl2, Hax1, Cmas, Cdk20, Naalad2, Alkbh5, Vil1, Hsp90b1, Alyreffm1, Uchl1, Fdft1, Smug1, Misfadt, Taf1a, Khdc1b, Gm3150, Sfr1, Ndc80, Rhpn2, Mad2l1,
Gsta4, Utp4, Rtraf, Ctnnbl1, Tle6, Gm6788, Rps11, Gm2710, Ube2d3, Etfa, Platr30, Ubb-ps, Atrx, Gtsf1, Rpl10a, LOC100045848, Oog1, Zc3h6, D6Ertd527e, Ldhb, Arpc3, Asf1a, Zup1, Ncapg, Mrps33,
Oosp3, Tbx4, Rpl38, H1f8, Rpa1, Klhl9, Fbxw24, Tma7, Vma22, Romo1, Hivep1, Cnih1, Tjp1, Dph6, Mettl3, Atf4, Tpra1, LOC100504708, Nlrp9a, Gpr180, Prc1, Tex30, Mrps22, Tuba1b, Ampd3,
Rpl23, Mrpl39, Gm10269, Pabpn1l, Nelfa, Cenps, Akr1b1, Gm7056, Trim71, Rps21, Ezh2, Ybx3, Ints9, Sh3bp2, Bud31, Rpl39l, Bms1, Pacrgl, Pik3r4, Fbxw18, Pam16, Gnl2, Fmnl3, Rps13, Ywhae,
Gm11545, Sec61g

Gene set: Bnc1 KD mouse GSE4029 sample 97
Study: GSE4029
